CPC018 NPC 24H-fenbendazole-10.0
Homo sapiens, Enrichr library LINCS L1000 Chem Pert

Set type: genes differentially expressed after treatment with a drug or compound
Resource: https://clue.io/

Up-regulated or higher (32):
CHRNA4, IMPG1, EPS8L1, BAIAP3, JPT2, PPARG, DNAJB2, CACNA1I, DHRS7, NPY, LMX1B, CLCNKB, NEU2, AFF1, BCLAF1, PIGB, LHFPL6, DYNC1LI2, ABHD2, ZNF10, DKC1, CADM4, CCL5, OXCT1, GNL3L,
STUM, AAGAB, LRRC41, SLC25A4, CENPA, ATP6V0E1, DDR2

Down-regulated or lower (50):
ABCA5, ABCB9, ABCC6, ABCG4, ADCY7, ALDH9A1, ALDOA, ATN1, ATXN7L1, BBLN, CAPN3, CASP2, CCND3, CCT3, CD84, CDK16, CEBPD, CLEC1B, CLEC2B, CPLANE1, CRYBB2P1, CSTF1, CTTN, CYP2R1, DAPK2,
DLC1, ELAVL1, EXOC6B, FAS, HDC, HEG1, HFE, KBTBD2, MAPKAPK5, MFNG, MICALL1, MLN, MRM1, NALF2, PIN1, PRDX3, RAI14, RALA, RPL39L, SKIC8, TADA3, TMCO1, XPNPEP2, ZNF862, ZWINT
